Organism: Homo sapiens
Source: Harmonizome dataset Tahoe Therapeutics Tahoe 100M Perturbation Atlas
Set type: drug perturbation
Association: gene-drug perturbation associations by differential expression of gene following drug perturbation
Measurement: gene expression by RNA-seq

Increased expression (100):
B2M LAMA5 ZC3HAV1 MT2A KRT6A FTL POTEF HSP90AA1 FTH1 HSPG2 PLAT RPL11 TGM2 IFITM1 RPL37 PLXNA2 RPS8 EXT1 RPS12 SMAD3 RPL37A ATP2B4 GPRC5A HLA-B SIK3
CYB5R3 RPL12 RPL30 IFI6 TMSB10 RASAL2 MT1E IRS2 SHC1 AMOTL1 MEIS2 LMO7 MN1 HIVEP2 MAP4K4 TBC1D8 ITGB4 TTC28 RPL9 RPLP1 RPL31 EPS8 HMGA1 KLF5 ASAP2
CMIP FNDC3A BCAR1 ASAP1 IFITM3 UQCRB MBNL1 RPL26 SULF2 EEF1G MCL1 RPL36 TXNRD1 MACF1 EGFR CDKN2A NCOA3 PSMA7 RPL27 NHS LAMC1 CTNNA1 SERPINE1 ATP5F1E TOP1
SEPTIN9 TNS4 HSD17B2 ZSWIM6 HSPH1 UGCG MX2 FOXN2 CAMSAP2 IGF2 SERPINE2 ID1 PLPP6 FAT1 DOCK9 TMBIM1 SVIL SLCO4A1 GAREM1 RPS21 EFNB2 MSN TAGLN2 TSC22D1 CEACAM1

Decreased expression (100):
- MTSS1 (MTSS I-BAR domain containing 1)
- NDRG1 (N-myc downstream regulated 1)
- SULF1 (sulfatase 1)
- HSPA5 (heat shock protein family A (Hsp70) member 5)
- ADAMTS16 (ADAM metallopeptidase with thrombospondin type 1 motif 16)
- TRIO (trio Rho guanine nucleotide exchange factor)
- RAI14 (retinoic acid induced 14)
- H1-0 (H1.0 linker histone)
- ERC2 (ELKS/RAB6-interacting/CAST family member 2)
- ABI3BP (ABI family member 3 binding protein)
- MEF2A (myocyte enhancer factor 2A)
- EMP1 (epithelial membrane protein 1)
- HSP90B1 (heat shock protein 90 beta family member 1)
- KCNMA1 (potassium calcium-activated channel subfamily M alpha 1)
- MKI67 (marker of proliferation Ki-67)
- CALU (calumenin)
- NFATC2 (nuclear factor of activated T cells 2)
- HM13 (histocompatibility minor 13)
- GOLGA4 (golgin A4)
- KIAA1217 (KIAA1217)
- MARCKS (myristoylated alanine rich protein kinase C substrate)
- ANLN (anillin, actin binding protein)
- TMSB4X (thymosin beta 4 X-linked)
- JMJD1C (jumonji domain containing 1C)
- TPM4 (tropomyosin 4)
- DPYD (dihydropyrimidine dehydrogenase)
- AHNAK (AHNAK nucleoprotein)
- BHLHE40 (basic helix-loop-helix family member e40)
- DOK5 (docking protein 5)
- PRSS23 (serine protease 23)
- TRPC4AP (transient receptor potential cation channel subfamily C member 4 associated protein)
- SDCBP (syndecan binding protein)
- BLCAP (BLCAP apoptosis inducing factor)
- ANXA1 (annexin A1)
- TTC3 (tetratricopeptide repeat domain 3)
- ST3GAL6 (ST3 beta-galactoside alpha-2,3-sialyltransferase 6)
- ARID4B (AT-rich interaction domain 4B)
- RICTOR (RPTOR independent companion of MTOR complex 2)
- SBF2 (SET binding factor 2)
- IQGAP1 (IQ motif containing GTPase activating protein 1)
- UTRN (utrophin)
- S100A10 (S100 calcium binding protein A10)
- GNAS (GNAS complex locus)
- ANKRD11 (ankyrin repeat domain 11)
- ARFGEF2 (ARF guanine nucleotide exchange factor 2)
- LRRFIP1 (LRR binding FLII interacting protein 1)
- STC1 (stanniocalcin 1)
- GNAI3 (G protein subunit alpha i3)
- ZCCHC7 (zinc finger CCHC-type containing 7)
- TIMP3 (TIMP metallopeptidase inhibitor 3)
- PPARG (peroxisome proliferator activated receptor gamma)
- DSCAM (DS cell adhesion molecule)
- NUCKS1 (nuclear casein kinase and cyclin dependent kinase substrate 1)
- P4HA1 (prolyl 4-hydroxylase subunit alpha 1)
- ATP1B1 (ATPase Na+/K+ transporting subunit beta 1)
- SUCO (SUN domain containing ossification factor)
- RAD51B (RAD51 paralog B)
- PJA2 (praja ring finger ubiquitin ligase 2)
- DIS3 (DIS3 exosome endoribonuclease and 3'-5' exoribonuclease)
- GOLGB1 (golgin B1)
- RLF (RLF zinc finger)
- CANX (calnexin)
- RPL36A (ribosomal protein L36a)
- MINDY2 (MINDY lysine 48 deubiquitinase 2)
- SF3B2 (splicing factor 3b subunit 2)
- ERAP2 (endoplasmic reticulum aminopeptidase 2)
- ARPC2 (actin related protein 2/3 complex subunit 2)
- NAV2 (neuron navigator 2)
- IL1RAPL1 (interleukin 1 receptor accessory protein like 1)
- CYRIB (CYFIP related Rac1 interactor B)
- RSF1 (remodeling and spacing factor 1)
- ALCAM (activated leukocyte cell adhesion molecule)
- CAPN2 (calpain 2)
- KHDRBS1 (KH RNA binding domain containing, signal transduction associated 1)
- CEP170 (centrosomal protein 170)
- PTMA (prothymosin alpha)
- LAMC2 (laminin subunit gamma 2)
- LNPEP (leucyl and cystinyl aminopeptidase)
- RAB1A (RAB1A, member RAS oncogene family)
- ANO6 (anoctamin 6)
- PLS3 (plastin 3)
- COPB1 (coat protein complex I subunit beta 1)
- AKAP9 (A-kinase anchoring protein 9)
- GBE1 (1,4-alpha-glucan branching enzyme 1)
- SPAG9 (sperm associated antigen 9)
- NBEAL1 (neurobeachin like 1)
- ITCH (itchy E3 ubiquitin protein ligase)
- RSL1D1 (ribosomal L1 domain containing 1)
- UQCC1 (ubiquinol-cytochrome c reductase complex assembly factor 1)
- CDC27 (cell division cycle 27)
- GFPT1 (glutamine--fructose-6-phosphate transaminase 1)
- DYNC2I1 (dynein 2 intermediate chain 1)
- SEC31A (SEC31 homolog A, COPII component)
- STAG2 (STAG2 cohesin complex component)
- ZMYND8 (zinc finger MYND-type containing 8)
- IARS1 (isoleucyl-tRNA synthetase 1)
- ANKIB1 (ankyrin repeat and IBR domain containing 1)
- PDIA3 (protein disulfide isomerase family A member 3)
- YBX3 (Y-box binding protein 3)
- ADAM17 (ADAM metallopeptidase domain 17)

Gene set: Allantoin_Hs 766T
Allantoin perturbation in Hs 766T cell line (Tahoe Therapeutics)
